Organism: Homo sapiens
Source: Harmonizome dataset LINCS L1000 CMAP CRISPR Knockout Consensus Signatures
Set type: gene perturbation
Association: gene-gene associations by differential expression of gene A following perturbation of gene B
Measurement: gene expression by L1000 assay

Increased expression (250):
TBC1D31, S100A7, E2F2, RAI14, RPS4Y1, CYP1B1, GAS1, GPX3, KRT5, GABRP, ORC1, SDC1, NSDHL, SPARC, IFIT1, ACTA1, BBOX1, NUSAP1, CETN2, NPY1R, MT1HL1, MT1X, KRT14, RARRES1, MB,
NVL, KRT7, FABP7, SLC22A4, MT1G, NDN, GPX1, BPHL, CDC20, MYH2, AQP1, SLC1A1, TPPP3, NPTX2, VCAN, INAVA, COL11A1, SFRP1, IL27RA, BAMBI, TMEM45A, CHEK1, PALMD, CRYAB, ACOX2,
RRAD, TUBA1A, HMGB1, MT1H, PBX3, MSMB, TFPI2, SLC47A1, CHRDL1, MT1E, IFITM1, ZMYM2, MAL, JCHAIN, KLHL41, POSTN, RFC3, KRT13, VDAC1, TNFSF10, ID3, ANPEP, C3, MDFIC, ASPN,
CHST15, CASP10, NFIB, CRNN, AXL, SLC25A6, DSCC1, EXO1, MT2A, EEF1D, MT1F, CCNB2, ACP3, RSAD2, GTPBP8, TIMP3, ATAD2, PRPF4, CRIP1, TNNT1, UBAC1, SLC16A6, STATH, DEPP1, PDLIM3,
H1-2, CRISP3, SCGB2A1, TMEM38B, DEPDC1, SELENOW, NELL2, THY1, MLF1, CST6, PDZK1IP1, PDZK1, SPA17, ITSN1, KMO, S100A14, LGALS13, YBX3, RCBTB2, KLK5, MNS1, CKAP4, CKM, CNBP, IFI6,
CALML5, APOD, MRPL57, FAM120A, HOPX, SPEN, HMGB2, TAPBP, ESD, SOX11, SLURP1, BIRC5, CCN2, MYL1, ANP32B, SCNN1A, DEGS1, CDT1, TOMM20, COL10A1, MYL2, CLMN, CCDC198, IFI44L, MSLN,
LPAR6, CRISPLD2, TNNC2, IGF1, MMP10, BRINP3, NXN, MYOT, NT5E, H1-10, SMC2, TMPRSS4, HELLS, SLC31A1, RPS9, PUF60, RXYLT1, RPL13, MYBL1, IMPA2, CSRP3, ZBED1, CRABP1, TEAD4, HAUS7,
ZC3H13, TMA16, KIF18A, SSR4, WASHC4, HLA-DQB2, PAPSS2, CCNE2, CLCA2, TADA2A, SULT1E1, POLE3, LYPD3, TAGLN, TNNI1, BRCA2, TEX10, TGFA, EIF5A, PCK1, RBM34, MCM10, DIPK1A, CRYBG1, CCND2,
HAT1, STAT1, TFAP2C, MATN3, RGS10, RPS14P3, CPM, SLC12A1, ITGAV, MIPEP, IMPDH2, ACTA2, CRELD2, MAMLD1, ACE2, AOX1, ATRAID, DEPTOR, PLAAT1, HOXB2, LGR4, CLDN10, CCNA2, RBBP8, GSTZ1,
TUBB2A, ZBED2, PTTG1, OBSL1, TDRD3, FKBP11, FRZB, TMEM255A, HMGN2, AKR7A2, MMP16, ARHGAP22, IFI44, HMGB3, KIF23, CDCA4, RRM2, OSR2, KRT6A, POLH, CD1E, VRK1, SLC25A15, ARID4A, NPR3

Decreased expression (250):
CHAC1, STC2, MECOM, AKR1C3, TRIB3, SLC38A1, GPX2, COL4A5, SPINK1, NDRG1, CTSG, AGR2, ITGAM, PHACTR2, TSC22D2, HMOX1, CST3, CTSA, LYZ, CXCL8, HMGCS2, CST7, SULT1C2, DHRS2, ASNS,
ACSL1, DUSP2, TENT5A, NIBAN1, TBX2, TPBG, SPRY2, SDC2, SLC7A11, ERAP2, ZNF91, JMJD6, DDIT3, MID1IP1, SLC2A1, TCN1, STK39, ITGA6, TFF3, SEPHS2, ZMAT3, DYNLL1, MMP9, ANXA3, CNTN1,
JUNB, ABHD4, BTBD3, CYFIP2, SMTN, CLEC2B, CA2, PFDN4, IRAG2, GPC3, PFKFB3, FUT8, MELK, HPGD, DLG1, CUX1, S100A11, TLE1, ARHGEF2, GNA11, CHI3L1, TARP, HACD3, TWIST1, CTSL,
GPNMB, SERPINB5, TNFRSF21, SCD5, TPD52L1, TSPYL1, C2CD5, CDH17, CADM1, LONP2, CCL18, BIK, MTUS1, MGLL, ALOX5AP, GJA1, MAST4, FOXD1, SMARCC2, NUPR1, TTR, FCGR3B, FOXF1, MNDA, NAV3,
SCG5, SOX9, MRPS30, YWHAB, S100A4, AKR1C1, TSPAN13, SLC12A2, IL6ST, RAB32, SLIT2, SLC75A1, GZMA, TNFSF4, GADD45A, SORL1, PIK3C2B, SELENOP, ENO2, UGT2B28, GAB2, RELN, GATM, DDR2, MMP19,
AKR1C2, TP63, ARAP2, IGF2R, ESYT1, TGIF1, H2BC12, THBD, MPPED2, ITGB4, S100A12, CD55, SLC7A8, TPP1, CLTA, VAMP2, ABHD3, ALCAM, PTGS2, MYOF, TOB1, MINK1, MICALL1, MAP7, UTRN,
REXO2, AKR1B10, RNASE3, MYO6, NRCAM, EXOC7, ATF3, HSPA1A, TXNDC9, TTC39A, TGFBR2, LASP1, CHI3L2, CCDC86, SCARB2, FCER1G, ITPKB, NOTCH2NLA, VGLL4, GCH1, LGALS3BP, MID1, HSPA2, RHOB, ZFP36,
SPRY1, NCF2, BEX3, PMAIP1, IL1R2, PAM, LARP6, SYT1, NIT1, QSOX1, CYB5R1, HSPA5, OXSR1, DAAM1, PRF1, WLS, UPK1B, SLC38A2, GBE1, GTPBP2, GLB1, RRAGC, F13A1, CTDSP2, SPP1,
KDM3A, EGLN3, GOLGA8A, IL6, INPPL1, CLCN7, LPP, ATG2A, ACLY, GLRX, DIP2A, AUTS2, PPP2R5E, PLA2G2D, RGS16, SCAF8, STX3, CASK, TGFB1, CHST2, IFRD1, HECA, SIM2, BLTP1, PRSS3,
ZBTB20, RABEP2, MAPK8IP3, NPC1, LEF1, STK25, EZR, DYNLRB1, OFD1, SNAI2, SPON2, RNASET2, HOXB7, OGT, GSN, RASIP1, BCL6, MAN1A1, ENPP2, PLXNC1, TFF1, MCL1, RHOBTB3, NEAT1, VEGFC

Gene list: GCSAML
germinal center associated signaling and motility like (NCBI Entrez Gene Database, 148823)
Link: https://ncbi.nlm.nih.gov/gene/148823
